Organism: Homo sapiens
Source: Enrichr library HDSigDB Human 2021
Set type: gene signatures collected for Huntington's disease research
Resource: https://www.hdinhd.org/

Genes (1006):
ABCA8, ABCD4, ABHD1, ABI3BP, ABLIM3, ABR, ABRACL, ACAT2, ACOT11, ACSL3, ACSL6, ACSS2, ACTA1, ACVR1C, ADAM23, ADAM33, ADAMTS2, ADAMTS20, ADAMTSL2, ADARB1, ADCY2, ADGRD1, ADGRG2, ADRA1B, AFAP1L1,
AFDN, AGAP1, AGMAT, AGPAT4, AIDA, AIFM3, AKAP13, AKR1A1, AKT2, ALDH1A3, ALDOC, ALK, ALOX12B, ALOXE3, ANAPC5, ANKH, ANKRD13A, ANKRD27, ANKRD33B, ANKRD63, ANLN, ANO3, ANXA11, AOX1, AP1S1,
APLN, ARG2, ARHGAP10, ARHGAP42, ARHGEF10, ARHGEF15, ARMCX5-GPRASP2, ARNT, ARPP19, ARPP21, ARR3, ARSB, ARSI, ASAP1, ASCC2, ASL, ASPG, ASPNAT, ATAD2B, ATF6, ATG16L2, ATP11A, ATP1A1, ATP1A2, ATP1B3,
ATP2A2, ATP2A3, ATP2B2, ATP6AP1, ATP6AP1L, ATRAID, ATXN1L, ATXN7, BAALC, BACH2, BAG1, BAG2, BAZ2B, BBLN, BBX, BDNF, BEX1, BEX2, BEX4, BHLHE41, BNIP5, BOK, BRINP1, C1QL3, C2CD4C,
CA10, CA2, CABLES2, CACNA2D3, CACNG3, CALHM5, CALM1, CAMK2A, CAMK2N1, CAMK4, CAMKK2, CAP2, CARHSP1, CARMIL1, CARTPT, CASC3, CASTOR2, CASTOR3P, CATSPERZ, CAV2, CAVIN3, CBLB, CBLN2, CBLN4, CBS,
CBX4, CBX8, CCBE1, CCDC3, CCK, CCKBR, CCN2, CCNG1, CCSAP, CD4, CD6, CD99L2, CDH2, CDH20, CDHR3, CDKN1A, CDKN1B, CEP120, CEP135, CEP41, CFAP251, CHD2, CHD3, CHD4, CHDH,
CHGB, CHI3L1, CHMP2A, CHN1, CHN2, CHRM3, CHRNA3, CHRNB2, CHSY3, CHUK, CIART, CIB2, CINP, CITED2, CKMT1A, CKMT1B, CLEC11A, CLMP, CNKSR2, CNNM3, CNTN6, COG3, COG8, COL12A1, COL15A1,
COL20A1, COPS7B, COQ10A, CPLX2, CPNE5, CPNE9, CPOX, CRACD, CREBBP, CRH, CRHBP, CRIP2, CSDC2, CSNK1D, CTNND1, CTPS2, CTSS, CTXN1, CUX1, CX3CL1, CXCL14, CXXC4, CYP4F3, CYP51A1, CYS1,
CYTH1, DAGLB, DBNDD1, DBP, DCLK1, DCLK2, DDIT4L, DDN, DDX25, DDX5, DENND1A, DENND5A, DESI1, DGAT2L6, DGKA, DGKB, DGKZ, DHRS3, DHX29, DIAPH1, DIO2, DIRAS2, DIS3L, DISP3, DIXDC1,
DLGAP1, DLGAP2, DLX6-AS1, DMKN, DNAH1, DNAH14, DNAH5, DNAJB5, DNAJC21, DNHD1, DOC2A, DOCK9, DPY19L1, DPYSL3, DPYSL5, DUSP14, DUSP18, DUSP6, DUSP7, DZIP1, ECHDC2, EEF1A1, EEF1A1P5, EFCAB14, EFHD2,
EFNB2, EFR3B, EGR3, EHBP1, EIF3B, EIF4E3, ELAC1, ELAVL3, ELMO2, ELOA, EMILIN1, EMILIN2, ENC1, ENPP6, EPB41L5, EPC1, EPHA10, EPOR, ERBIN, ERC2, ERFE, ESRRB, ETFDH, ETNK2, EVC,
EVC2, EVI2A, EZH1, FADS1, FAH, FAM120C, FAM124A, FAM43A, FAM43B, FAM53B, FAM53C, FAM78A, FAM81A, FARP1, FASTKD1, FAT3, FBXW7, FDFT1, FECH, FERMT2, FGF10, FGF9, FGFR2, FGFRL1, FHL1,
FHL2, FKBP14, FKBP1B, FLOT1, FMN1, FNTA, FOLH1, FOLH1B, FOXO4, FOXP2, FRMPD3, FSCN1, FST, FSTL4, FTX, FUNDC2, FUS, FUT2, FUT2BP, FUZ, FYCO1, FZD10-AS1, G6PC3, GAB2, GAB4,
GABBR2, GABRD, GAD1, GADD45A, GADD45B, GAP43, GAS5, GASK1B, GBE1, GCNT4, GDI1, GDPD5, GEMIN7, GFRA2, GGACT, GLDN, GLRA1, GLRA2, GLRX, GLT8D2, GLUL, GNAT1, GNG4, GOLM1, GOLPH3L,
GPATCH8, GPD1, GPD2, GPI, GPR139, GPR153, GPR26, GPR27, GPR55, GPR83, GPR88, GPRASP2, GRID2, GRM4, GSG1L, GSPT2, GTF2E1, GTF3C6, GUCY1A1, GUCY2GP, H2AZ2, HABP4, HAPLN4, HDAC1, HECW2,
HERC6, HEY1, HEYL, HHIP, HIPK4, HJURP, HJV, HMGCR, HMGCS1, HOOK2, HS3ST2, HSD17B7, HSDL1, HTR2A, HTR6, HTRA1, HTT, IARS2, ID2, IER3, IFITM1, IFITM2, IFITM3, IGF1R, IGFBP7,
IGFN1, IGHM, IGSF9B, IL11RA, IL17RA, IL33, ILK, INF2, INHBA, INKA2, INPPL1, INSIG1, INTS7, IP6K1, IPCEF1, IRAK1, IRGM, ITPKA, ITPR1, IZUMO4, JCAD, JOSD1, KALRN, KASH5, KCNA1,
KCNA6, KCNAB3, KCNB1, KCNC1, KCNC3, KCNF1, KCNH1, KCNH5, KCNH7, KCNIP2, KCNIP3, KCNJ10, KCNJ12, KCNJ18, KCNJ9, KCNQ5, KCNS2, KCTD1, KCTD15, KCTD16, KCTD6, KDR, KHDC4, KHDRBS3, KIAA1549L,
KIAA1614, KIAA1671, KIF17, KIF22, KIF5B, KLF10, KLF6, KLHDC10, KLHDC7A, KRTCAP3, L3MBTL1, LAG3, LAMA2, LAMP5, LARGE1, LDHA, LDHB, LDLR, LEMD1, LEPR, LGALS8, LGI2, LGI4, LGR6, LIMK2,
LINGO1, LIPG, LONRF1, LOX, LOXL2, LRATD1, LRCH3, LRRC26, LRRC32, LRRN3, LYNX1, LYNX1-SLURP2, MACIR, MACROD1, MAF, MAGIX, MALAT1, MAP3K14, MAP4K4, MAP6D1, MAPK12, MAPK3, MAPK4, MAPKBP1, MARCHF1,
MARCHF2, MARCHF8, MARCKS, MAS1, MASP1, MAX, MCAM, MCHR1, MCU, MDFIC2, MDN1, ME1, MECP2, MED13L, MEDAG, MEGF11, MEI1, MEIS1, MET, METRNL, MFGE8, MFSD11, MICAL2, MICOS10-NBL1, MID1,
MID2, MINDY1, MIR100HG, MIR124-1HG, MMP15, MMP17, MOB3B, MORN4, MOXD1, MPEG1, MRGPRE, MRM1, MSLN, MSLNL, MTRF1L, MTSS2, MTURN, MTUS1, MVB12B, MVD, MXRA7, MYBPC3, MYH7, MYL4, MYL6B,
MYLK3, MYO1H, MYO5C, MYOD1, NAA16, NAGK, NANOS1, NAPA, NAPRT, NARF, NAT8, NAT8B, NBL1, NCAN, NDUFAF7, NECAB3, NEFL, NEFM, NELFB, NELL1, NEU2, NEURL1B, NFIL3, NGEF, NGFR,
NIBAN3, NICN1, NIPAL3, NLK, NOL4, NOL4L, NOS1AP, NPPC, NPR2, NPR3, NPTX2, NPTXR, NPY, NR1D2, NR3C2, NRBP2, NRCAM, NREP, NRN1, NRN1L, NTRK3, NUDCD3, NUDT18, NUDT4, NUDT5,
NUPR1, NWD1, NXF2, NXF2B, OBSCN, OGA, OLFM1, OLFML2B, ONECUT2, OPRD1, OPRK1, OR4D1, OTOF, OTOP2, OTUD7B, OVOL2, P2RX6, PABIR2, PADI2, PAF1, PAK1, PAK2, PAK5, PAQR9, PARP12,
PARP4, PCDH10, PCDHAC1, PCDHGB6, PCDHGC5, PCSK1, PCSK2, PCSK9, PCYT1B, PDE5A, PDE7B, PDE8A, PDE8B, PDGFC, PDP1, PDZD2, PDZRN3, PENK, PEX5L, PI4KA, PIEZO2, PIK3CD, PIP5K1B, PKD1L3, PKP1,
PLA2G5, PLB1, PLCG1, PLCXD2, PLD5, PLEKHA2, PLEKHO2, PLK5, PLXNA3, PLXNA4, PLXNB3, PMEPA1, PMP22, PNCK, PNMA3, POFUT1, POGZ, POLQ, POLR1B, POLR2A, POSTN, POU6F2, PPEF1, PPFIA1, PPME1,
PPP1CA, PPP1R14C, PPP1R1A, PPP1R1B, PPP1R3C, PPP2R3A, PPP4R4, PPP6R3, PRADC1, PRDM8, PRICKLE3, PRIM1, PRKAR1B, PRKCA, PRKCB, PRKCE, PRKD1, PRMT8, PROSER2, PRPSAP1, PRSS23, PRUNE2, PSAT1, PSD2, PSMD11,
PSME1, PSTPIP1, PTCH2, PTER, PTGIS, PTPDC1, PTPRG, PTPRT, PTPRVP, PTPRZ1, QDPR, R3HDM1, RAB2B, RAB40A, RAB40AL, RAB40B, RAB4A, RAB6B, RAD54L2, RALBP1, RALGPS1, RANBP10, RANBP17, RASA4, RASA4B,
RASD1, RASD2, RASGEF1B, RASGEF1C, RASGRF2, RASGRP1, RASL11B, RBM20, RBM3, RBM33, RBMX, RBP4, RCBTB2, RFC5, RFLNB, RGL1, RGL3, RGS20, RGS22, RGS4, RGS7, RGS8, RGSL1, RIMBP2, RIMKLB,
RIMS1, RIN1, RIOK1, RIT2, RNASEL, RNF168, RNF8, RPH3A, RPL3, RPRM, RSBN1L, RSPO2, RSPO3, RTN1, RTN4RL1, RUBCNL, RUFY1, RYR1, S1PR3, SALL2, SAMD14, SARAF, SATB1, SBF2, SBNO1,
SCG2, SCG5, SCN3B, SCN4B, SCNN1A, SCUBE1, SEBOX, SEC14L5, SELPLG, SEMA3F, SEMA4A, SEMA5A, SEMA5B, SEMA7A, SEPTIN11, SEPTIN5, SERINC2, SERTM1, SFMBT2, SGSH, SH3BGRL2, SH3RF3, SIAE, SILC1, SIPA1L1,
SIRPA, SIRPB1, SIRPG, SLC13A5, SLC16A6, SLC16A8, SLC17A7, SLC1A2, SLC1A6, SLC23A3, SLC24A2, SLC25A27, SLC27A3, SLC28A1, SLC30A3, SLC38A3, SLC39A10, SLC44A2, SLC45A3, SLC49A4, SLC4A11, SLC4A4, SLC6A15, SLC7A4, SLC9A5,
SLCO2A1, SLIT1, SLIT2, SLITRK1, SLITRK5, SMAD7, SMARCB1, SMIM30, SMOC1, SMURF1, SNAI3, SNAP25, SNRNP48, SNTB2, SNX25, SORBS2, SORCS3, SORD, SORT1, SOWAHB, SOX11, SPARCL1, SPCS3, SPHK1, SPO11,
SPTB, SRRM2, SRRM4, SRSF11, SRSF2, SRSF6, SS18, SSTR2, ST3GAL5, ST8SIA2, STAC2, STARD4, STARD8, STIL, STIMATE, STRIP2, SUN1, SUSD2, SUV39H1, SV2C, SYNC, SYNDIG1, SYNE1, SYNPO, SYT12,
SYT13, SYT7, TAFA1, TAMALIN, TAOK3, TBC1D2, TBC1D31, TBC1D8, TBC1D9B, TBCD, TBKBP1, TCAP, TCEAL1, TCEAL3, TCEAL5, TCERG1, TCF12, TCF19, TCTN3, TDG, TEAD4, TEDDM2P, TEF, TENM3, TENM4,
TESC, TFR2, TGS1, THEM6, TIMCC, TLCD4, TMC3, TMCC2, TMCC3, TMEM117, TMEM121B, TMEM128, TMEM131L, TMEM132C, TMEM14A, TMEM192, TMEM231, TMEM37, TMEM43, TMEM50A, TMEM74B, TMEM91, TMEM97, TMOD1, TMOD3,
TMTC1, TNN, TNNC1, TNS4, TOR1B, TP53I11, TPBG, TPH2, TPM1, TPPP, TPRG1L, TPT1, TPT1P8, TRAK2, TRIM37, TRIQK, TRNAU1AP, TRPC4, TRPC6, TRPV2, TSNAX, TSPAN11, TSPAN33, TSPAN5, TSPYL5,
TTC17, TTL, TTLL11, TTYH1, TUBA4A, TUBA8, TWNK, TXNDC11, TXNRD1, TYRO3, UBE2QL1, UBE4B, UBTF, UEVLD, UGT8, UMPS, UPP2, USP11, USP48, VAMP1, VDR, VIP, VIPAS39, VPS35L, VSIG2,
VTI1B, VWA5B1, VWA8, VXN, WNT10A, WNT10B, WNT7B, WWC1, XPO5, YAF2, YWHAH, ZBED3, ZBED5, ZBTB1, ZBTB18, ZBTB42, ZBTB46, ZCCHC8, ZDHHC22, ZFAND2A, ZFHX4, ZFP90, ZFPM2, ZMPSTE24, ZMYND11,
ZNF286A, ZNF286B, ZNF296, ZNF324, ZNF324B, ZNF395

Set: Genes Changed In The Cortex Of zQ175 Neo- Mice Vs WT GSE123657
Study: GSE123657
